Gene list: Tofacitinib (citrate)_SHP-77
Species: Homo sapiens
Database: Harmonizome dataset Tahoe Therapeutics Tahoe 100M Perturbation Atlas
Description: Tofacitinib (citrate) perturbation in SHP-77 cell line (Tahoe Therapeutics)
Set type: drug perturbation
Association: gene-drug perturbation associations by differential expression of gene following drug perturbation
Measurement: gene expression by RNA-seq

Increased expression (100):
VGF, NCKAP5, STC1, PCSK1, PITPNM2, KIF26B, ELL2, IGFBP5, AOPEP, SASH1, SMOC1, SLC7A2, SMYD3, H1-0, NRG1, STAT1, AP1S3, RNF213, GPC5, TANC2, DGKD, TXNRD1, ASIC2, SVIL, STXBP5,
GRIK1, ARHGAP26, PARP14, ENO1, COL22A1, NR3C1, ASCL1, CDC42BPA, PELI2, NAV2, TMSB4X, CALCA, NOVA1, NDRG1, FNDC3A, GRAMD1B, TMEM255B, KIAA0825, PDE4D, RIT2, SCFD2, ANKH, MACF1, CD99L2, RPH3AL,
NBEA, PRKDC, ARB2A, ASPH, PSD3, PITPNC1, RAPGEF5, HMGB3, ZBTB7C, IFI6, DOCK5, GRAMD4, EPAS1, KHDRBS2, MX2, SPSB1, STAT3, ZMYND8, RTN4, PAEP, EIF4G3, RALGAPA2, RIMS2, SGIP1, TRMT11,
PLSCR1, MYH9, MAN1C1, CHGB, NCOR1, CHST8, NF1, SCAPER, NPAS3, SRSF4, RAB30, PTK2, UGGT2, ABLIM3, NR4A1, BACE2, STAU2, PRRC2B, RNF144A, PLEKHA1, THRAP3, SIPA1L3, FKBP9, NAMPT, RANBP2

Decreased expression (100):
PTMA TENM1 HSP90AA1 NALF1 GPC6 CENPF TOP2A HSP90B1 GAPDH DTNA KLHL29 RPS6 GBE1 RPS8 RPL37A FTL TAX1BP1 TTC19 RPL11 HOMER1 ARIH1 RABGEF1 RPS3 RPLP1 EGR1
NFIA CNKSR3 ZNF292 RPL23 RPL8 RPL5 ROBO1 RPL37 HNRNPA2B1 ZSWIM6 RPS25 TRA2A FGF14 RPLP0 RAB2A ESRRG CAMK1D RPL31 ACTG1 TENT5A G2E3 NKAIN2 RPS27 POLR2A PCBP3
CHD7 RPL4 HSPD1 MIS18BP1 RPS19 UQCRB RPS16 ARL6IP1 SEPTIN7 EYA2 SLC5A3 TPT1 RPS23 RPL34 RACK1 MKI67 EIF1 RORA RPL35 RPL32 SMC4 CA8 TPST1 FOXC1 CUL3
NKTR ADGRL2 CADM1 FOXO3 ONECUT2 ATP5F1E PIK3CA HSPH1 AGBL4 MCTP1 ERO1B YBX1 NDUFAF6 RPL7 HM13 RPS24 RAD21 TPD52 RPS17 SNTG1 APP RPL36 RYBP MCL1 RPL7A
